# dilazep-2333

Organism: Homo sapiens
Source: Harmonizome dataset CMAP Signatures of Differentially Expressed Genes for Small Molecules
Set type: small molecule perturbation
Association: gene-small molecule associations by differential expression of gene following small molecule perturbation
Measurement: gene expression by microarray

Increased expression (98):
ADGRF5, ARFGEF2, ATAT1, ATP2A3, AXIN1, BACH1, BLTP3B, BTBD7, C1orf115, C5, CD70, CD82, CDK13, CNNM2, CNR2, CTC1, CTNND2, CTSO, CYP2A6, DOK5, E2F4, EFR3B, EIF4G2, ERBB2, EXTL3,
EYA3, FGF23, FGGY, FHL1, FOXO1, GBP2, GNA11, GNRH1, GRIP2, H2BC11, H2BC8, HCFC1R1, HFE, HIF1AN, HSD3B1, ICOSLG, IGL, IL1R1, IQCC, IQSEC1, KYNU, LARP7, LIMD2, LRP1, MAL,
MAP4, MARK4, MAX, MINDY1, MMP9, MYL12A, NUDT7, PAPPA2, PBXIP1, PCDHGB5, PCGF2, PI4K2A, PLA2G7, PLK4, PMS2P3, PPIL2, PRKAG2, PTCH1, PTCRA, RAB35, RASSF1, RCAN1, RGS3, RPL10L, RPL23AP32,
SCAI, SCLY, SEC14L1, SIGLEC7, SIGLEC8, SLC9D1, STS, SYNJ2, TBC1D2, TBCD, TCF3, TCL6, THRAP3, TMC5, TNFRSF11B, TRAPPC9, TRMT44, TSC22D3, VCAM1, VEGFC, ZNF428, ZNF675, ZNF787

Decreased expression (100):
- ACAD10 (acyl-CoA dehydrogenase family member 10)
- ACTR3B (actin related protein 3B)
- ALG12 (ALG12 alpha-1,6-mannosyltransferase)
- AP1G2 (adaptor related protein complex 1 subunit gamma 2)
- APOBR (apolipoprotein B receptor)
- ARRB2 (arrestin beta 2)
- ARSB (arylsulfatase B)
- ATP8B2 (ATPase phospholipid transporting 8B2)
- BACE1 (beta-secretase 1)
- BAG4 (BAG cochaperone 4)
- BIK (BCL2 interacting killer)
- BSCL2 (BSCL2 lipid droplet biogenesis associated, seipin)
- BTF3P12 (basic transcription factor 3 pseudogene 12)
- C11orf21 (chromosome 11 open reading frame 21)
- C2CD2 (C2 calcium dependent domain containing 2)
- CALCOCO1 (calcium binding and coiled-coil domain 1)
- CAPN1 (calpain 1)
- CCZ1B (CCZ1B vacuolar protein trafficking and biogenesis associated)
- CHRNA5 (cholinergic receptor nicotinic alpha 5 subunit)
- CLCF1 (cardiotrophin like cytokine factor 1)
- CLCN6 (Cl-/H+ antiporter 6)
- CLDN15 (claudin 15)
- CLEC7A (C-type lectin domain containing 7A)
- CSF1R (colony stimulating factor 1 receptor)
- CWC25 (CWC25 spliceosome associated protein)
- CXCR2 (C-X-C motif chemokine receptor 2)
- DBF4B (DBF4B-CDC7 kinase regulatory subunit)
- DHX35 (DEAH-box helicase 35)
- DHX57 (DExH-box helicase 57)
- DSPP (dentin sialophosphoprotein)
- DUSP2 (dual specificity phosphatase 2)
- EDEM2 (ER degradation enhancing alpha-mannosidase like protein 2)
- EFHC1 (EF-hand domain containing 1)
- EGLN2 (egl-9 family hypoxia inducible factor 2)
- ELP6 (elongator acetyltransferase complex subunit 6)
- FHL3 (four and a half LIM domains 3)
- FLJ21369
- GALE (UDP-galactose-4-epimerase)
- GNL3LP1 (G protein nucleolar 3 like pseudogene 1)
- GRAMD1B (GRAM domain containing 1B)
- GSTCD (glutathione S-transferase C-terminal domain containing)
- HINFP (histone H4 transcription factor)
- HMGA2 (high mobility group AT-hook 2)
- HSPA4L (heat shock protein family A (Hsp70) member 4 like)
- HYAL2 (hyaluronidase 2)
- JMJD4 (jumonji domain containing 4)
- KAT2B (lysine acetyltransferase 2B)
- LAX1 (lymphocyte transmembrane adaptor 1)
- LRRC37A3 (leucine rich repeat containing 37 member A3)
- LRRC42 (leucine rich repeat containing 42)
- MAP6D1 (MAP6 domain containing 1)
- MAPK3 (mitogen-activated protein kinase 3)
- MATK (megakaryocyte-associated tyrosine kinase)
- MOCS3 (molybdenum cofactor synthesis 3)
- MON1B (MON1 vesicular trafficking associated B)
- MPI (mannose phosphate isomerase)
- NCS1 (neuronal calcium sensor 1)
- NIPAL2 (NIPA like domain containing 2)
- NLK (nemo like kinase)
- NPFFR1 (neuropeptide FF receptor 1)
- NRGN (neurogranin)
- NTSR1 (neurotensin receptor 1)
- PDZD7 (PDZ domain containing 7)
- PIM2 (Pim-2 proto-oncogene, serine/threonine kinase)
- POLM (DNA polymerase mu)
- POLR3D (RNA polymerase III subunit D)
- R3HCC1L (R3H domain and coiled-coil containing 1 like)
- RAB3IL1 (RAB3A interacting protein like 1)
- RBM42 (RNA binding motif protein 42)
- RBM47 (RNA binding motif protein 47)
- RETN (resistin)
- REXO4 (RNA exonuclease 4)
- RNASE3 (ribonuclease A family member 3)
- RWDD3 (RWD domain containing 3)
- SETD1A (SET domain containing 1A, histone lysine methyltransferase)
- SGMS1 (sphingomyelin synthase 1)
- SLC17A9 (solute carrier family 17 member 9)
- SLC35E3 (solute carrier family 35 member E3)
- SLFN12 (schlafen family member 12)
- SPATS2 (spermatogenesis associated serine rich 2)
- SPP1 (secreted phosphoprotein 1)
- SREBF1 (sterol regulatory element binding transcription factor 1)
- STAG3 (STAG3 cohesin complex component)
- TASP1 (taspase 1)
- TCTN2 (tectonic family member 2)
- TLR4 (toll like receptor 4)
- TM7SF2 (transmembrane 7 superfamily member 2)
- TMC7 (transmembrane channel like 7)
- TRIM5 (tripartite motif containing 5)
- TRNAU1AP (tRNA selenocysteine 1 associated protein 1)
- TSPAN13 (tetraspanin 13)
- TUT1 (terminal uridylyl transferase 1, U6 snRNA-specific)
- UNC93B1 (unc-93B1 regulator of TLR signaling)
- USP19 (ubiquitin specific peptidase 19)
- USP5 (ubiquitin specific peptidase 5)
- WBP2 (WW domain binding protein 2)
- ZDHHC18 (zDHHC palmitoyltransferase 18)
- ZNF37BP (zinc finger protein 37B, pseudogene)
- ZNF701 (zinc finger protein 701)
- ZNF8 (zinc finger protein 8)
